CPC007 A375 6H-BRD-K93443135-10.0
Homo sapiens, Enrichr library LINCS L1000 Chem Pert

Set type: genes differentially expressed after treatment with a drug or compound
Resource: https://clue.io/

Up-regulated or higher (107):
- AEN (apoptosis enhancing nuclease)
- NRTN (neurturin)
- HES1 (hes family bHLH transcription factor 1)
- ATP6V1E1 (ATPase H+ transporting V1 subunit E1)
- IFNA2 (interferon alpha 2)
- ADGRG1 (adhesion G protein-coupled receptor G1)
- BLOC1S1 (biogenesis of lysosomal organelles complex 1 subunit 1)
- CCDC81 (coiled-coil domain containing 81)
- BRD3OS (BRD3 opposite strand)
- TCF3 (transcription factor 3)
- OR10J1 (olfactory receptor family 10 subfamily J member 1)
- NRG1 (neuregulin 1)
- BNIP3L (BCL2 interacting protein 3 like)
- CRB1 (crumbs cell polarity complex component 1)
- CAND1 (cullin associated and neddylation dissociated 1)
- KAZALD1 (Kazal type serine peptidase inhibitor domain 1)
- ARID1A (AT-rich interaction domain 1A)
- DDX19A (DEAD-box helicase 19A)
- XK (X-linked Kx blood group antigen, Kell and VPS13A binding protein)
- CLCNKB (chloride voltage-gated channel Kb)
- RAD54L2 (RAD54 like 2)
- SOX11 (SRY-box transcription factor 11)
- KDELR3 (KDEL endoplasmic reticulum protein retention receptor 3)
- IL17RC (interleukin 17 receptor C)
- KCNJ9 (potassium inwardly rectifying channel subfamily J member 9)
- AP2S1 (adaptor related protein complex 2 subunit sigma 1)
- GOLGA2 (golgin A2)
- ITSN2 (intersectin 2)
- GPR107 (G protein-coupled receptor 107)
- BRWD1 (bromodomain and WD repeat domain containing 1)
- CXCR5 (C-X-C motif chemokine receptor 5)
- HAUS5 (HAUS augmin like complex subunit 5)
- KCNH6 (potassium voltage-gated channel subfamily H member 6)
- ASPN (asporin)
- CEACAM3 (CEA cell adhesion molecule 3)
- NPM1 (nucleophosmin 1)
- ITGA2 (integrin subunit alpha 2)
- CCNC (cyclin C)
- AGTR2 (angiotensin II receptor type 2)
- LDHC (lactate dehydrogenase C)
- AFF1 (ALF transcription elongation factor 1)
- ARL8B (ARF like GTPase 8B)
- AMMECR1 (AMMECR nuclear protein 1)
- GUCY1B1 (guanylate cyclase 1 soluble subunit beta 1)
- ITGA2B (integrin subunit alpha 2b)
- CDH6 (cadherin 6)
- PTPRF (protein tyrosine phosphatase receptor type F)
- FMO2 (flavin containing dimethylaniline monoxygenase 2)
- NCKAP1 (NCK associated protein 1)
- EHMT1 (euchromatic histone lysine methyltransferase 1)
- ARHGAP35 (Rho GTPase activating protein 35)
- CENPS (centromere protein S)
- TCP10L3 (t-complex 10 like 3 (pseudogene))
- BCL7B (BAF chromatin remodeling complex subunit BCL7B)
- GJB5 (gap junction protein beta 5)
- HERC4 (HECT and RLD domain containing E3 ubiquitin protein ligase 4)
- ADK (adenosine kinase)
- KLK10 (kallikrein related peptidase 10)
- GRWD1 (glutamate rich WD repeat containing 1)
- NRSN2 (neurensin 2)
- CHML (CHM like Rab escort protein)
- INTS3 (integrator complex subunit 3)
- ARMC1 (armadillo repeat containing 1)
- BTBD3 (BTB domain containing 3)
- PROM1 (prominin 1)
- CEP170 (centrosomal protein 170)
- GSTZ1 (glutathione S-transferase zeta 1)
- PRB1 (proline rich protein BstNI subfamily 1)
- AGTR1 (angiotensin II receptor type 1)
- HESX1 (HESX homeobox 1)
- GABRA6 (gamma-aminobutyric acid type A receptor subunit alpha6)
- ATP6V1D (ATPase H+ transporting V1 subunit D)
- AMIGO2 (adhesion molecule with Ig like domain 2)
- CALCRL (calcitonin receptor like receptor)
- ABR (ABR activator of RhoGEF and GTPase)
- PIN1P1 (peptidylprolyl cis/trans isomerase, NIMA-interacting 1 pseudogene 1)
- TAOK2 (TAO kinase 2)
- CEP104 (centrosomal protein 104)
- ARHGAP25 (Rho GTPase activating protein 25)
- COCH (cochlin)
- CUL9 (cullin 9)
- GTF2E2 (general transcription factor IIE subunit 2)
- ARID4B (AT-rich interaction domain 4B)
- BFSP2 (beaded filament structural protein 2)
- NOX4 (NADPH oxidase 4)
- CDKN1C (cyclin dependent kinase inhibitor 1C)
- ARHGEF17 (Rho guanine nucleotide exchange factor 17)
- ARPP19 (cAMP regulated phosphoprotein 19)
- CSK (C-terminal Src kinase)
- PPP1R17 (protein phosphatase 1 regulatory subunit 17)
- HIRA (histone cell cycle regulator)
- FNDC4 (fibronectin type III domain containing 4)
- LGI1 (leucine rich glioma inactivated 1)
- B3GALT1 (beta-1,3-galactosyltransferase 1)
- MEAK7 (MTOR associated protein MEAK7)
- ANXA2P1 (annexin A2 pseudogene 1)
- APOOL (apolipoprotein O like)
- ABHD2 (abhydrolase domain containing 2, acylglycerol lipase)
- CTTN (cortactin)
- ITGA6 (integrin subunit alpha 6)
- CYP3A7 (cytochrome P450 family 3 subfamily A member 7)
- CD24 (CD24 molecule)
- ANXA2P2 (annexin A2 pseudogene 2)
- HLA-B (major histocompatibility complex, class I, B)
- TBC1D16 (TBC1 domain family member 16)
- RABGAP1L (RAB GTPase activating protein 1 like)
- C6orf62 (chromosome 6 open reading frame 62)

Down-regulated or lower (73):
- ZNF593 (zinc finger protein 593)
- ZYX (zyxin)
- GNAS (GNAS complex locus)
- ATP8B2 (ATPase phospholipid transporting 8B2)
- PTPN1 (protein tyrosine phosphatase non-receptor type 1)
- FGFR3 (fibroblast growth factor receptor 3)
- ZSCAN16 (zinc finger and SCAN domain containing 16)
- EIF2S1 (eukaryotic translation initiation factor 2 subunit alpha)
- CRHR2 (corticotropin releasing hormone receptor 2)
- LRP10 (LDL receptor related protein 10)
- EPS8L2 (EPS8 signaling adaptor L2)
- NREP (neuronal regeneration related protein)
- TRPM3 (transient receptor potential cation channel subfamily M member 3)
- NOP14-AS1 (NOP14 antisense RNA 1)
- ESRRG (estrogen related receptor gamma)
- PTPRK (protein tyrosine phosphatase receptor type K)
- FAT1 (FAT atypical cadherin 1)
- CYLD (CYLD lysine 63 deubiquitinase)
- HEMK1 (HemK methyltransferase 1, mitochondrial release factors N(5)-glutamine)
- ZZEF1 (zinc finger ZZ-type and EF-hand domain containing 1)
- COL2A1 (collagen type II alpha 1 chain)
- RFC2 (replication factor C subunit 2)
- KIF14 (kinesin family member 14)
- ZSCAN12 (zinc finger and SCAN domain containing 12)
- ARHGAP33 (Rho GTPase activating protein 33)
- UBE3C (ubiquitin protein ligase E3C)
- MYCBP2 (MYC binding protein 2)
- DBI (diazepam binding inhibitor, acyl-CoA binding protein)
- JPT2 (Jupiter microtubule associated homolog 2)
- ACSBG1 (acyl-CoA synthetase bubblegum family member 1)
- APRT (adenine phosphoribosyltransferase)
- ELOVL6 (ELOVL fatty acid elongase 6)
- XPNPEP1 (X-prolyl aminopeptidase 1)
- CEP83 (centrosomal protein 83)
- KEAP1 (kelch like ECH associated protein 1)
- NIPSNAP1 (nipsnap homolog 1)
- SCP2 (sterol carrier protein 2)
- HBB (hemoglobin subunit beta)
- MELK (maternal embryonic leucine zipper kinase)
- ABCF2 (ATP binding cassette subfamily F member 2)
- IER3IP1 (immediate early response 3 interacting protein 1)
- TBPL1 (TATA-box binding protein like 1)
- COL4A3 (collagen type IV alpha 3 chain)
- FZD7 (frizzled class receptor 7)
- RADX (RPA1 related single stranded DNA binding protein, X-linked)
- ALX3 (ALX homeobox 3)
- FGD6 (FYVE, RhoGEF and PH domain containing 6)
- DHFR (dihydrofolate reductase)
- TMCO1 (transmembrane and coiled-coil domains 1)
- LIN7A (lin-7 cell polarity scaffold A)
- TSPAN3 (tetraspanin 3)
- ZNF93 (zinc finger protein 93)
- AURKA (aurora kinase A)
- ATP6V0A1 (ATPase H+ transporting V0 subunit a1)
- SLC27A3 (solute carrier family 27 member 3)
- COPE (coat protein complex I subunit epsilon)
- AIMP2 (aminoacyl tRNA synthetase complex interacting multifunctional protein 2)
- DYNLT3 (dynein light chain Tctex-type 3)
- DAG1 (dystroglycan 1)
- HOXA10 (homeobox A10)
- MMP2 (matrix metallopeptidase 2)
- COIL (coilin)
- DKFZP434A062 (uncharacterized LOC26102)
- GYG2 (glycogenin 2)
- ENOPH1 (enolase-phosphatase 1)
- GRB10 (growth factor receptor bound protein 10)
- BAMBI (BMP and activin membrane bound inhibitor)
- MAP3K4 (mitogen-activated protein kinase kinase kinase 4)
- FGFR2 (fibroblast growth factor receptor 2)
- ADI1 (acireductone dioxygenase 1)
- WASHC3 (WASH complex subunit 3)
- ZNF83 (zinc finger protein 83)
- POLE2 (DNA polymerase epsilon 2, accessory subunit)
